Organism: Homo sapiens
Source: Harmonizome dataset Tahoe Therapeutics Tahoe 100M Perturbation Atlas
Set type: drug perturbation
Association: gene-drug perturbation associations by differential expression of gene following drug perturbation
Measurement: gene expression by RNA-seq

Increased expression (100):
- GRAMD1B (GRAM domain containing 1B)
- TXNRD1 (thioredoxin reductase 1)
- VIM (vimentin)
- RTN4 (reticulon 4)
- SVIL (supervillin)
- ITGB1 (integrin subunit beta 1)
- TNPO1 (transportin 1)
- FAM107B (family with sequence similarity 107 member B)
- EDIL3 (EGF like and discoidin domains 3)
- PABPC1 (poly(A) binding protein cytoplasmic 1)
- TBC1D8 (TBC1 domain family member 8)
- MBNL1 (muscleblind like splicing regulator 1)
- MAP3K20 (mitogen-activated protein kinase kinase kinase 20)
- KTN1 (kinectin 1)
- ANXA2 (annexin A2)
- LAMB1 (laminin subunit beta 1)
- ANKRD11 (ankyrin repeat domain 11)
- ITGA2 (integrin subunit alpha 2)
- STAT3 (signal transducer and activator of transcription 3)
- TPD52 (tumor protein D52)
- AKAP13 (A-kinase anchoring protein 13)
- SPRED2 (sprouty related EVH1 domain containing 2)
- TPM3 (tropomyosin 3)
- JMJD1C (jumonji domain containing 1C)
- MAP4K5 (mitogen-activated protein kinase kinase kinase kinase 5)
- YAP1 (Yes1 associated transcriptional regulator)
- RICTOR (RPTOR independent companion of MTOR complex 2)
- PLS3 (plastin 3)
- PDIA6 (protein disulfide isomerase family A member 6)
- USP3 (ubiquitin specific peptidase 3)
- LGR4 (leucine rich repeat containing G protein-coupled receptor 4)
- PDE8A (phosphodiesterase 8A)
- ASPH (aspartate beta-hydroxylase)
- ZFHX3 (zinc finger homeobox 3)
- PPP2R5E (protein phosphatase 2 regulatory subunit B'epsilon)
- RBM25 (RNA binding motif protein 25)
- SIK3 (SIK family kinase 3)
- WWTR1 (WW domain containing transcription regulator 1)
- MAP3K2 (mitogen-activated protein kinase kinase kinase 2)
- MLLT10 (MLLT10 histone lysine methyltransferase DOT1L cofactor)
- KIF5B (kinesin family member 5B)
- GLG1 (golgi glycoprotein 1)
- HMGA1 (high mobility group AT-hook 1)
- WDR43 (WD repeat domain 43)
- ACSL3 (acyl-CoA synthetase long chain family member 3)
- FGB (fibrinogen beta chain)
- CSNK1A1 (casein kinase 1 alpha 1)
- CRIM1 (cysteine rich transmembrane BMP regulator 1)
- BZW2 (basic leucine zipper and W2 domains 2)
- ZNF292 (zinc finger protein 292)
- ARHGAP12 (Rho GTPase activating protein 12)
- PAWR (pro-apoptotic WT1 regulator)
- PPP2R2A (protein phosphatase 2 regulatory subunit Balpha)
- DGKD (diacylglycerol kinase delta)
- NTN4 (netrin 4)
- MTDH (metadherin)
- PPP3R1 (protein phosphatase 3 regulatory subunit B, alpha)
- RPS6 (ribosomal protein S6)
- SEMA3C (semaphorin 3C)
- ENAH (ENAH actin regulator)
- MYOF (myoferlin)
- RNF145 (ring finger protein 145)
- MAP3K5 (mitogen-activated protein kinase kinase kinase 5)
- DENND5B (DENN domain containing 5B)
- WAC (WW domain containing adaptor with coiled-coil)
- ANXA5 (annexin A5)
- MATR3 (matrin 3)
- FTH1 (ferritin heavy chain 1)
- DST (dystonin)
- TBL1XR1 (TBL1X/Y related 1)
- TPM4 (tropomyosin 4)
- PTEN (phosphatase and tensin homolog)
- MCTP1 (multiple C2 and transmembrane domain containing 1)
- ASAP1 (ArfGAP with SH3 domain, ankyrin repeat and PH domain 1)
- NEK7 (NIMA related kinase 7)
- ANKRD28 (ankyrin repeat domain 28)
- CHN1 (chimerin 1)
- NFAT5 (nuclear factor of activated T cells 5)
- HIF1A (hypoxia inducible factor 1 subunit alpha)
- GNAI1 (G protein subunit alpha i1)
- ITGB5 (integrin subunit beta 5)
- ARHGEF12 (Rho guanine nucleotide exchange factor 12)
- RPS12 (ribosomal protein S12)
- CNOT6L (CCR4-NOT transcription complex subunit 6 like)
- PTPN14 (protein tyrosine phosphatase non-receptor type 14)
- RUNX1 (RUNX family transcription factor 1)
- TMEM245 (transmembrane protein 245)
- XPO1 (exportin 1)
- FNBP1L (formin binding protein 1 like)
- ENO1 (enolase 1)
- NR3C1 (nuclear receptor subfamily 3 group C member 1)
- NCEH1 (neutral cholesterol ester hydrolase 1)
- CD99 (CD99 molecule (Xg blood group))
- NAMPT (nicotinamide phosphoribosyltransferase)
- ABCC2 (ATP binding cassette subfamily C member 2)
- PDIA3 (protein disulfide isomerase family A member 3)
- PKM (pyruvate kinase M1/2)
- ZMYND8 (zinc finger MYND-type containing 8)
- EXT1 (exostosin glycosyltransferase 1)
- YWHAZ (tyrosine 3-monooxygenase/tryptophan 5-monooxygenase activation protein zeta)

Decreased expression (100):
- ROBO2 (roundabout guidance receptor 2)
- TMSB10 (thymosin beta 10)
- ERO1A (endoplasmic reticulum oxidoreductase 1 alpha)
- IER3 (immediate early response 3)
- SAMD4A (sterile alpha motif domain containing 4A)
- TM4SF1 (transmembrane 4 L six family member 1)
- CXCL8 (C-X-C motif chemokine ligand 8)
- KYNU (kynureninase)
- THSD4 (thrombospondin type 1 domain containing 4)
- HSPA5 (heat shock protein family A (Hsp70) member 5)
- GBE1 (1,4-alpha-glucan branching enzyme 1)
- SOD2 (superoxide dismutase 2)
- ACTG1 (actin gamma 1)
- EIF1 (eukaryotic translation initiation factor 1)
- IL6 (interleukin 6)
- EGFR (epidermal growth factor receptor)
- AHNAK (AHNAK nucleoprotein)
- IGF2 (insulin like growth factor 2)
- COXFA4L3 (cytochrome c oxidase associated subunit FA4L3)
- EGR1 (early growth response 1)
- ERRFI1 (ERBB receptor feedback inhibitor 1)
- HERC4 (HECT and RLD domain containing E3 ubiquitin protein ligase 4)
- FNDC3B (fibronectin type III domain containing 3B)
- ELL2 (elongation factor for RNA polymerase II 2)
- VCL (vinculin)
- DENND4A (DENN domain containing 4A)
- IGFBP3 (insulin like growth factor binding protein 3)
- MCL1 (MCL1 apoptosis regulator, BCL2 family member)
- MORF4L2 (mortality factor 4 like 2)
- ATG7 (autophagy related 7)
- TPT1 (tumor protein, translationally-controlled 1)
- INTS6 (integrator complex subunit 6)
- RPS21 (ribosomal protein S21)
- DDX5 (DEAD-box helicase 5)
- USP34 (ubiquitin specific peptidase 34)
- PM20D1 (peptidase M20 domain containing 1)
- SHANK2 (SH3 and multiple ankyrin repeat domains 2)
- NLK (nemo like kinase)
- GPATCH2L (G-patch domain containing 2 like)
- LARP4B (La ribonucleoprotein 4B)
- SLC5A3 (solute carrier family 5 member 3)
- HNRNPA2B1 (heterogeneous nuclear ribonucleoprotein A2/B1)
- ZCCHC7 (zinc finger CCHC-type containing 7)
- PDLIM5 (PDZ and LIM domain 5)
- KANSL1L (KAT8 regulatory NSL complex subunit 1 like)
- COPA (coat protein complex I subunit alpha)
- HNRNPC (heterogeneous nuclear ribonucleoprotein C)
- HDLBP (high density lipoprotein binding protein)
- SQSTM1 (sequestosome 1)
- KCNMA1 (potassium calcium-activated channel subfamily M alpha 1)
- TPM1 (tropomyosin 1)
- VPS13B (vacuolar protein sorting 13 homolog B)
- CMIP (c-Maf inducing protein)
- PHLDB2 (pleckstrin homology like domain family B member 2)
- MYO1E (myosin IE)
- H1-0 (H1.0 linker histone)
- NRG1 (neuregulin 1)
- BASP1 (brain abundant membrane attached signal protein 1)
- PTGS2 (prostaglandin-endoperoxide synthase 2)
- NABP1 (nucleic acid binding protein 1)
- P4HB (prolyl 4-hydroxylase subunit beta)
- NEK10 (NIMA related kinase 10)
- AP3B1 (adaptor related protein complex 3 subunit beta 1)
- RAD51B (RAD51 paralog B)
- CAMTA1 (calmodulin binding transcription activator 1)
- NUP98 (nucleoporin 98 and 96 precursor)
- TTC7B (tetratricopeptide repeat domain 7B)
- RBMS3 (RNA binding motif single stranded interacting protein 3)
- SPIDR (scaffold protein involved in DNA repair)
- PPP6R3 (protein phosphatase 6 regulatory subunit 3)
- AADAC (arylacetamide deacetylase)
- ATF6 (activating transcription factor 6)
- PATJ (PATJ crumbs cell polarity complex component)
- MYSM1 (Myb like, SWIRM and MPN domains 1)
- HNRNPH1 (heterogeneous nuclear ribonucleoprotein H1)
- BIRC3 (baculoviral IAP repeat containing 3)
- ETS1 (ETS proto-oncogene 1, transcription factor)
- TTC28 (tetratricopeptide repeat domain 28)
- CLDN1 (claudin 1)
- SUPT3H (SPT3 homolog, SAGA and STAGA complex component)
- PSEN1 (presenilin 1)
- HERPUD1 (homocysteine inducible ER protein with ubiquitin like domain 1)
- THBS1 (thrombospondin 1)
- SRSF6 (serine and arginine rich splicing factor 6)
- VMP1 (vacuole membrane protein 1)
- DOCK1 (dedicator of cytokinesis 1)
- GLIS3 (GLIS family zinc finger 3)
- NF1 (neurofibromin 1)
- PDE4D (phosphodiesterase 4D)
- TRAF3 (TNF receptor associated factor 3)
- CYP20A1 (cytochrome P450 family 20 subfamily A member 1)
- HLA-B (major histocompatibility complex, class I, B)
- MAP7 (microtubule associated protein 7)
- UMAD1 (UBAP1-MVB12-associated (UMA) domain containing 1)
- MON2 (MON2 regulator of endosome-to-Golgi trafficking)
- DENND1A (DENN domain containing 1A)
- RPL36AL (ribosomal protein L36a like)
- CNOT1 (CCR4-NOT transcription complex subunit 1)
- PMM2 (phosphomannomutase 2)
- CDKAL1 (CDKAL1 threonylcarbamoyladenosine tRNA methylthiotransferase)

Gene list: Ipatasertib_NCI-H2030
Ipatasertib perturbation in NCI-H2030 cell line (Tahoe Therapeutics)
